Organism: Homo sapiens
Source: Harmonizome dataset Carcinogenome Chemical Perturbation Carcinogenicity Signatures
Set type: small molecule perturbation
Association: gene-small molecule perturbation associations by differential expression of gene following small molecule perturbation
Measurement: gene expression by L1000 assay

Increased expression (1):
PNKP

Decreased expression (6):
AKR7A2 HACD3 AKR7A3 KRT14 ABCD3 STAT1

Gene set: CRCGN015_MCF10A_48H:L17
2,3-dibromo-1-propanol 33.6 um perturbation at 48 h in MCF10A (Carcinogenome)
